PIK3R4 knockdown 96h MCF7
Homo sapiens, Enrichr library L1000 Kinase and GPCR Perturbations

Set type: genes differentially expressed after knockdown, knockout, mutation or overexpression of the named gene
Resource: https://clue.io/

Up-regulated or higher (300):
ACTB, ADCY9, ADCYAP1R1, ADRA1A, ADRA1D, AGO4, AK2, AKAP13, ALX3, AQR, ARHGEF15, ARHGEF38, ARIH1, ATP6V1D, ATXN3L, BAHD1, BTG4, BTN2A3P, BTRC, CACNA1G, CBL, CCDC87, CCNK, CD40, CDADC1,
CDC40, CEP15, CFAP68, CHD3, CHMP1B, CHRND, CLEC4M, CNPPD1, CRABP2, CTAGE1, CYP2C19, CYP2C9, CYP2U1, CYP3A43, DCC, DCHS2, DIAPH2-AS1, DKFZP434C153, DNAH2, DNAJC28, DRD3, DSTYK, E2F4, EDA, ELK1,
ELMO2, EPB41, EPB41L5, EPHB4, EPN3, ESS2, EYA3, FCGR1A, FCN2, FGF18, FKRP, FLJ13224, FMO6P, FNDC11, FOXD2, FSCN3, GABRG3, GCC1, GEMIN8, GFOD3P, GM2A, GPR75, GPX5, GRIN2C, GRM6,
GRM7, GSTA3, HES2, HEXA-AS1, HIF3A, HRH4, HSD17B3, HSF2, IFNA21, IFNA6, IL23A, IL3, IMPG1, ITGB1, KCNA10, KCNA4, KCNG1, KCNH6, KHDRBS1, KIAA0087, KIF17, KIF25-AS1, KIR2DS2, KIR2DS3, KIR3DL1,
KIR3DL3, KIR3DS1, KIRREL1, KLHL35, KPNA6, KRT85, KRTAP1-1, LAP3, LCOR, LETM1, LHCGR, LINC01558, LINC01963, LOC100129648, LOC100130741, LOC100507164, LPA, LPAL2, LRIT1, LRRC75B, LUZP1, LY9, LYPLA2, LYPLA2P1, MAGOH2P,
MAPK11, MASP1, MC1R, MCM3AP, MECP2, MED25, MEP1B, MFAP3L, MIF, MINAR1, MIP, MMP24, MRPS18C, MS4A5, MSN, MTNR1B, MUSK, MYEF2, MYF5, MYH15, NDRG3, NDST1, NDST4, NF2, NHLH2,
NPHP1, NPHS1, NPVF, NPY6RP, NR2E3, NTRK3, OCRL, OR12D2, OR1G1, OR2B2, OR2B6, OR7E156P, OR7E24, OSGIN2, OTOR, PAX3, PAX8, PBOV1, PCNX2, PDE12, PDE7B, PDPK1, PHF20, PIK3CD, PIK3R4,
PITPNA, PKD2L2, PKM, PKN2, PLA2G2F, PLA2R1, POFUT2, POLDIP3, POLR2A, PPARA, PPIAL4A, PPP3CA, PRKACG, PRKN, PRM1, PRO2964, PROZ, PRY, PSG11, PSMB1, PTPRJ, QRICH1, RAB11FIP5, RAB7A, RAB8A,
RAB9BP1, RABL3, RANBP10, RARB, RBM8A, RBMXL2, RCVRN, RGS14, RMC1, RNPS1, RPL12, RPL13A, RPL35, RPL4, RPL8, RPS14, RPS2P45, RPS6KA6, RPS8, SCAND2P, SCARB1, SCN11A, SCN2B, SDC1, SEMA3F,
SEMA6D, SEMG2, SEZ6L, SFMBT1, SIX6, SLC28A2, SLC39A2, SLC45A2, SLC4A10, SLC4A5, SLC5A5, SLC5A7, SMCP, SMG6, SPACA1, SPR, SPSB3, SPTBN5, SPTLC3, SRC, STX6, SYN3, TAB1, TACR1, TACR3,
TADA3, TAF1C, TAS2R4, TAS2R7, TBC1D2B, TBX6, TCF20, TEX15, TEX41, TLL1, TMEM183A, TMEM80, TNKS, TNP2, TNRC6B, TPT1, TRIM48, TRIM62, TRMT44, TRMT9B, TRPC3, TRPM1, TTC21B, TTC22, UBE2I,
UBE3A, USP27X, USP29, WRNIP1, XYLB, ZBTB22, ZBTB33, ZFYVE9, ZKSCAN8, ZMAT5, ZNF132, ZNF154, ZNF155, ZNF221, ZNF280B, ZNF287, ZNF335, ZNF460, ZNF471, ZNF507, ZNF549, ZNF749, ZNF780B, ZSCAN32, ZXDB

Down-regulated or lower (300):
ABI2 ACOXL ADCY10 ADCY2 ADGB ADRB1 AMH ANAPC1 ANKRD2 ANKRD26 ANP32B AOC2 AP4S1 APC2 APEX1 ARHGAP26 ARR3 ASIC2 ASMTL-AS1 ASNSD1 ATAD5 ATP2B3 ATP6V0A2 B4GALT7 BEGAIN
BMP15 BMP8A BRCA2 BRF1 BTC BUB1 C1QBP C1QL1 C3orf36 CAMKK2 CAPZA2 CARS2 CASQ1 CCDC144A CCDC181 CCDC33 CCDC40 CCNB2 CCT8L2 CD58 CDH8 CDK3 CDK5RAP2 CELA2A CELA2B
CELA3B CENPF CEP152 CEP41 CGREF1 CHCHD7 CHD5 CHD9 CHMP4A CHRNA2 CHRNA4 CINP CLN6 CLPS CMKLR1 CMPK1 CNGB3 COA1 COPE COQ8B CREBZF CRHR1 CRYBB3 CTRL CUZD1
CYP2F1 CYTH3 DAGLA DCAF15 DDX28 DDX39A DLGAP2 DMC1 DMP1 DNM1 DPY19L1 DRD4 DSCC1 DYM EEF1AKMT2 EFCAB11 ELP1 EML3 EMX1 EPN1 F2RL3 FAABTP FAM120A FAM224A FAM86C1P
FANCA FARS2 FASTKD2 FBXO40 FEZ2 FIS1 GADD45GIP1 GARS1 GFM1 GJA8 GOLGA2P5 GOLGA8G GP6 GPR173 GPR32 GRIK4 GRIN1 GRM8 GSTK1 GUCA1B H2AC16 HCFC2 HIBCH HMMR HNF1A
HOXB8 HOXD13 HTR2A ICA1 IGHV5-78 IHH IL12A IL9R IMPG2 INTS5 ITGB5 JMJD6 JPH2 KCNH4 KCNQ4 KEAP1 KIF11 KIF24 KLK13 KMT2D KNL1 KPNA2 KRT33B KRT36 KRT84
L2HGDH LAMA4 LGALS13 LHX5 LIG3 LIM2 LINC01565 LINC01711 LRP2BP MAFK MANEA MAP2K5 MAPK4 MAPK8IP1 MAPK9 MAST2 MBD2 MBD3 MIOS MKI67 MKRN7P MMP16 MON1B MSR1 MTMR8
MTNR1A MXD3 MYCN MYH14 MYO7B NCAPH2 NCKIPSD NDUFAF7 NDUFB7 NFYB NOL8 NOS1 NUSAP1 OAZ1 ONECUT1 OPRM1 OR2J2 OR3A2 P2RX2 P3H4 PAPPA2 PAQR5 PARP2 PARPBP PCDHGA11
PCDHGA9 PDE6H PDIA2 PDX1 PHLDB1 PHTF2 PIGF PLCB2 PLEKHA8P1 PNLIPRP1 PNMA3 PODXL2 POLE PPIA PPP1R3A PRDM1 PRDM5 PRKAA2 PRKCG PSG1 PSPN PTPRO RAB40AL RACGAP1 RAD23B
RAD51B RAX RBMY2FP RBX1 RCE1 RECQL4 RECQL5 RGR RIF1 RLN1 ROS1 RPA2 RPA4 RPL13 RPL17 RPL18 RPN1 RPS3A RPS6 RS1 RTEL1 S100A13 S1PR2 SCIN SCN4A
SETDB1 SFI1 SHH SIGLEC8 SIRT5 SLC11A1 SLC22A13 SLC22A6 SLC28A3 SLC34A1 SLC35A1 SLC49A3 SLC8A1 SMC2 SNHG3 SNX29 SNX29P2 SSTR5 SSX7 TACSTD2 TASOR TBCD TCF3 TCL1B TERF2IP
TGFB1 TIGD6 TIMELESS TIMM9 TM9SF3 TMBIM4 TMEM94 TPSD1 TRIP11 TRMO TRNAU1AP TUT1 TYMS UCP3 UGP2 USH2A UTF1 WDR25 WDR62 WNT8B XIAP ZNF215 ZNF257 ZNF484 ZNF688
